Organism: Homo sapiens
Source: Harmonizome dataset LINCS L1000 CMAP Signatures of Differentially Expressed Genes for Small Molecules
Set type: small molecule perturbation
Association: gene-small molecule associations by differential expression of gene following small molecule perturbation
Measurement: gene expression by L1000 assay

Increased expression (190):
1060P11.3, AAMDC, ACO1, ACOT7, AK1, ALAS1, ALDH2, ANOS1, APLP1, ARHGAP29, ARL4C, ASS1, BBLN, BNIP3L, CALCOCO1, CALM1, CCL20, CCNE1, CCNG2, CD47, CDKN1A, CDKN1C, CEACAM1, CEMIP, CFTR,
CHAC1, CITED2, CKB, CLCA1, CLIC5, CORO1A, COTL1, CRAT, CSRP2, CTH, CYB5R1, CYLD, DACT1, DHRS2, DKK3, DLX2, DNAJB1, DOK5, DPYSL2, DYRK3, DYSF, EDNRA, EIF5A, EPAS1, EPHB2,
EPHX1, ESYT1, FADS1, FADS3, FAM162A, FBLN5, FN1, FOLR1, FOSB, FOXF1, FOXO4, FUCA1, GABRE, GATA6, GDPD5, GLRX, GLS, GM2A, GNAI2, GSDMB, GSN, HECA, HMGCS1, HMOX1, HOXD1,
HPCAL1, HSPA1A, HSPA2, IDI1, IER5, IFI27, IFI6, IFT57, IL17RB, IL2RG, IL32, INSIG1, ITM2A, ITM2C, KCNK3, KIF3C, L1CAM, LDHB, LGALS1, LGALS4, LIMCH1, LMO3, LPIN1, MAN1A1, MAOB,
MAP1LC3B, MGST3, MID1, MLF1, MOSPD1, MSRB1, MVP, NDRG1, NEFH, NLRP2, NOSIP, NPC1, NPTX2, NT5E, OPN3, PAPSS2, PBXIP1, PCK1, PEG10, PFKM, PGK1, PLA2G15, PLA2G2A, PLAU, PLIN2,
PNMA2, PPP1R3C, PRAF2, PRKACB, PRKCA, PRUNE2, PTGDS, PTGS1, PTPN1, RAB29, RAB40B, RABAC1, RAD9A, RAP1GAP, RAP2A, RBP1, REEP1, RGS16, RHOB, RNASE1, ROGDI, RPS6KA2, RTN2, RUBCNL, SAT1,
SCML1, SCRG1, SEPTIN6, SGK1, SLC1A1, SLC24A3, SLC26A3, SLC2A6, SMARCD3, SMTN, SRD5A1, SRGN, STAB1, STOM, STX1A, STXBP1, TBPL1, TFRC, TGFBI, TIPARP, TKTL1, TMEM158, TMSB15A, TNFAIP3, TNS1,
TRIM2, TSPAN12, TSPAN7, TUBA1A, TUBA4A, TUFT1, UBE2L6, UCP2, VAMP1, VCAM1, VCL, WIPI1, WLS, YPEL5, ZNF589

Decreased expression (148):
ADIRF, ADNP, AGR2, AKAP8, ALCAM, ALDH3A1, ALDH5A1, ANXA10, ARID1A, ASPN, ATF1, ATF5, BCL6, BEX1, CA12, CBFB, CCNA2, CCND1, CSTA, CTBP1, CYP1B1, DCTD, DENND2D, DKK1, DLG5,
DST, DUT, ECPAS, EIF4B, ELF1, EMP1, EPCAM, EREG, ESR1, FAM20B, FBXO11, FKBP11, FXYD3, GABPB1, GABRP, GAS2, GATA3, GATAD1, GLUL, GPM6B, GREB1, GSAP, GTPBP8, HDGFL3, HIRA,
ID1, IGF1R, IL1RN, IRAK1, IRS1, JADE2, KAT6B, KCNK1, KEAP1, KIF18B, KPNB1, KRT13, KRT14, KRT15, KRT17, KRT19, KRT5, KRT6A, KRT6B, KYNU, LMNB1, LTF, MARCKS, MLPH, MREG,
MRPS18B, MRPS30, MUC5AC, MYC, MYO5C, NBN, NFE2L2, NINJ1, NPY1R, NRIP1, NSMAF, NUCKS1, NUP62, PATZ1, PDGFA, PDZK1, PER2, PHLDA1, PLK1, POSTN, PRR11, PRR7, PSCA, RAB25, RAD23B,
RCN1, RRS1, S100A2, S100A7, S100A8, SCGB2A2, SCRN1, SEC22B, SENP6, SFRP1, SIAH2, SLC19A1, SLC39A6, SLC6A14, SLC7A1, SLCO1B3, SMAD3, SNRPE, SPDEF, SPON2, SPRR1A, SPRR1B, SPRR3, STC2, SUV39H1,
TACSTD2, TBC1D9, TBX2, TCERG1, TFAP2A, TFF1, TLCD3A, TLK2, TM4SF1, TRIM29, TTC39A, UBE2E3, UBE3A, UPK1B, USP22, VCAN, WDR43, XBP1, ZFP36L2, ZHX2, ZNF512B, ZNF652, ZNF721

Gene list: BRD-A94377914_-666_MCF7_6.0_h_10.0_um
